Organism: Mus musculus
Source: Enrichr library HDSigDB Mouse 2021
Set type: gene signatures collected for Huntington's disease research
Resource: https://www.hdinhd.org/

Genes (44):
- Aco2 (aconitase 2, mitochondrial)
- Gys1 (glycogen synthase 1, muscle)
- Aldoa (aldolase A, fructose-bisphosphate)
- Suclg2 (succinate-Coenzyme A ligase, GDP-forming, beta subunit)
- Gpd2 (glycerol phosphate dehydrogenase 2, mitochondrial)
- Ogdh (oxoglutarate (alpha-ketoglutarate) dehydrogenase (lipoamide))
- Idh3g (isocitrate dehydrogenase 3 (NAD+), gamma)
- Pgk1 (phosphoglycerate kinase 1)
- Pgam1 (phosphoglycerate mutase 1)
- Aldoc (aldolase C, fructose-bisphosphate)
- Ugp2 (UDP-glucose pyrophosphorylase 2)
- Sdha (succinate dehydrogenase complex, subunit A, flavoprotein (Fp))
- Pygm (muscle glycogen phosphorylase)
- Pygl (liver glycogen phosphorylase)
- Sdhb (succinate dehydrogenase complex, subunit B, iron sulfur (Ip))
- Gpd1l (glycerol-3-phosphate dehydrogenase 1-like)
- Pfkp (phosphofructokinase, platelet)
- Eno1b (enolase 1B, retrotransposed)
- Mdh1 (malate dehydrogenase 1, NAD (soluble))
- Pgm1 (phosphoglucomutase 1)
- Pfkl (phosphofructokinase, liver, B-type)
- Sdhd (succinate dehydrogenase complex, subunit D, integral membrane protein)
- Glul (glutamate-ammonia ligase)
- Ldhb (lactate dehydrogenase B)
- Aco1 (aconitase 1)
- Idh3b (isocitrate dehydrogenase 3 (NAD+) beta)
- Mdh2 (malate dehydrogenase 2, NAD (mitochondrial))
- Dlst (dihydrolipoamide S-succinyltransferase)
- Got1 (glutamic-oxaloacetic transaminase 1, soluble)
- Slc25a12 (solute carrier family 25 (mitochondrial carrier, Aralar), member 12)
- Csl (citrate synthase like)
- Suclg1 (succinate-CoA ligase, GDP-forming, alpha subunit)
- Sdhc (succinate dehydrogenase complex, subunit C, integral membrane protein)
- Tpi1 (triosephosphate isomerase 1)
- Hk1 (hexokinase 1)
- Idh3a (isocitrate dehydrogenase 3 (NAD+) alpha)
- Glud1 (glutamate dehydrogenase 1)
- Pfkm (phosphofructokinase, muscle)
- Bpgm (2,3-bisphosphoglycerate mutase)
- Sucla2 (succinate-Coenzyme A ligase, ADP-forming, beta subunit)
- Pygb (brain glycogen phosphorylase)
- Hk2 (hexokinase 2)
- Pkm (pyruvate kinase, muscle)
- Me1 (malic enzyme 1, NADP(+)-dependent, cytosolic)

Set: Metabolic Pathways Genes Enriched In Astrocytes Vs Neurons PMID17989291
Study: PMID:17989291
